Experiment: LHX1 KO MOUSE GSE7257 CREEDSID GENE 325 UP
Species: Mus musculus (genes given as human orthologs)
Database: ChEA3 benchmark signatures
Content: genes that go up after a single transcription factor is knocked out, knocked down or overexpressed (GEO study)

Genes (283):
IQGAP1, HNRNPA0, RCN1, NDUFA3, MBOAT2, PDGFA, LHFPL2, UNC5C, NR2F1, IGF2, ALG8, RPS15, TENM4, PTMA, TMEM131, DYNC1H1, POM121, SLC12A2, GOLM1, ENTPD4, MYLK, EIF3D, BMPER, SMARCD2, PHF5A,
NUCB1, TMEM178A, FAU, DHCR7, TMX2, NONO, JUND, IMPDH2, STT3B, HYAL2, CKS2, PGD, CLPTM1L, MDK, PEBP1, ARL6IP1, COL4A2, RPL18A, GNAI2, RNF26, HSPD1, IGSF8, COX7A2, COPS9, LAPTM4B,
NDUFC1, UBA52, SHROOM3, INCENP, TTC13, ERO1A, PROM1, RHOQ, HEXA, COX6B1, RPS23, CALR, ATP5F1D, CDIPT, H2AX, GRN, IDH3G, YWHAE, IFITM2, MMP2, FGFRL1, EIF3K, EDF1, CRABP2, VEGFC,
NPC2, RCN2, RPL26, AHCY, SQLE, CNKSR3, COX6A1, SRSF4, POLR2B, PXDN, HOXD10, SEL1L3, POGLUT1, KRTCAP2, CRELD2, ATP5MF, RUNDC3B, SERPINH1, RPS21, ZMPSTE24, SPTAN1, SLC25A39, CREG1, CDH2, IFT140,
CDH4, SPATA13, PNP, FOXC2, COX6C, HIGD1C, POLRMT, COL18A1, SPINT2, NGDN, TMX1, TRIM25, CPM, ATP6V0C, PARK7, TMEM98, FZD7, NFU1, CYB5R1, ZNF250, PAIP2, PDPN, VKORC1, HS3ST6, UBE2C,
PRPSAP1, TRIP6, PHGDH, PPP2R1A, CSRP2, RPL23A, NDUFC2, TECR, PBX3, DAP3, MOGS, OGFOD3, SAR1B, ST6GAL1, PIGQ, NUP37, HSD11B2, AKAP12, TSPAN3, BEX3, CITED2, GNG5, PIGO, CNPY4, MCM7,
TMEM176A, EIF3I, PLIN2, SFRP2, TM2D2, SHISA5, NDUFB7, FZD2, DSP, RPL4, DAD1, MDH2, RPS10, PPIB, ACKR3, HIGD2A, ELMOD2, CTSL, NAXE, SLC25A3, RDH10, IGFBP4, CRYBG3, RNF145, LRWD1,
RPL8, RPL35A, FHIP2B, EIF3F, GPX6, NDUFA13, HUNK, UBC, RPL7A, F2R, IGFBP5, FN1, UBE2H, TMEM147, RPL36AL, IFI30, GAS1, EMC3, MCM3AP, RPN2, TRIM28, TMBIM6, HACD2, CDK4, COX5B,
SPRY1, TMEM176B, CD81, TRMT112, RER1, PDIA5, EIF3C, PDCD5, NAA38, SCUBE3, UQCRC1, ELP5, HDAC6, HAX1, SNAP47, PQBP1, TOMM6, WNT4, RPS28, EMC10, RHOU, CKAP4, SLIT2, UNC50, ATP6V0D1,
RPS17, QDPR, UNCX, RPN1, CLIC4, RCN3, OSBPL2, TMEM132A, SAMM50, GAPDH, SORL1, SPATS2, ERGIC3, ATP6V0E1, C1QTNF12, RPS29, BAMBI, NCKAP1, UQCR11, TSPAN13, RPLP2, TSC22D1, ADH1A, NDUFA1, CACHD1,
FBXL20, PTPRF, POGLUT2, PIK3R4, MYL12B, TMEM14C, POLE, H2BC13, CMIP, CFL1, MFGE8, DUSP9, NPY, SCARA3, NT5DC2, WFDC2, GBA1, OSER1, H19, TACC2, COX5A, RPS27A, H2AZ2, CGGBP1, ATP5F1A,
PSMA2, BMP4, LDHB, PLP2, TXNDC15, CPSF1, TMSB10, PDGFC
